# ivermectin-7206

Organism: Homo sapiens
Source: Harmonizome dataset CMAP Signatures of Differentially Expressed Genes for Small Molecules
Set type: small molecule perturbation
Association: gene-small molecule associations by differential expression of gene following small molecule perturbation
Measurement: gene expression by microarray

Increased expression (99):
- ABCA7 (ATP binding cassette subfamily A member 7)
- ABCC2 (ATP binding cassette subfamily C member 2)
- ACE (angiotensin I converting enzyme)
- AFDN (afadin, adherens junction formation factor)
- ALOX12 (arachidonate 12-lipoxygenase, 12S type)
- AREG (amphiregulin)
- ARHGEF2 (Rho/Rac guanine nucleotide exchange factor 2)
- ASNS (asparagine synthetase (glutamine-hydrolyzing))
- ATF3 (activating transcription factor 3)
- ATP9A (ATPase phospholipid transporting 9A)
- BAZ1B (bromodomain adjacent to zinc finger domain 1B)
- BIRC3 (baculoviral IAP repeat containing 3)
- C1RL (complement C1r subcomponent like)
- CASP8 (caspase 8)
- CEBPB (CCAAT enhancer binding protein beta)
- CEBPG (CCAAT enhancer binding protein gamma)
- CEMIP (cell migration inducing hyaluronidase 1)
- CHAC1 (ChaC glutathione specific gamma-glutamylcyclotransferase 1)
- CSHL1 (chorionic somatomammotropin hormone like 1)
- CTC1 (CST telomere replication complex component 1)
- DDIT3 (DNA damage inducible transcript 3)
- DDIT4 (DNA damage inducible transcript 4)
- DIO2 (iodothyronine deiodinase 2)
- DLC1 (DLC1 Rho GTPase activating protein)
- DPYS (dihydropyrimidinase)
- EGR3 (early growth response 3)
- EMID1 (EMI domain containing 1)
- ETV7 (ETS variant transcription factor 7)
- FBXL7 (F-box and leucine rich repeat protein 7)
- FGFR2 (fibroblast growth factor receptor 2)
- FHL1 (four and a half LIM domains 1)
- FHL2 (four and a half LIM domains 2)
- FRMPD1 (FERM and PDZ domain containing 1)
- FUT6 (fucosyltransferase 6)
- GCNT2 (glucosaminyl (N-acetyl) transferase 2 (I blood group))
- GPRIN2 (G protein regulated inducer of neurite outgrowth 2)
- GTPBP2 (GTP binding protein 2)
- HLA-DPA1 (major histocompatibility complex, class II, DP alpha 1)
- HOXC8 (homeobox C8)
- HYMAI (hydatidiform mole associated and imprinted)
- IFI6 (interferon alpha inducible protein 6)
- IFIT5 (interferon induced protein with tetratricopeptide repeats 5)
- IGFBP5 (insulin like growth factor binding protein 5)
- IGFBP6 (insulin like growth factor binding protein 6)
- IL24 (interleukin 24)
- INHBE (inhibin subunit beta E)
- ISG20 (interferon stimulated exonuclease gene 20)
- KDM4C (lysine demethylase 4C)
- KRT6B (keratin 6B)
- L3MBTL1 (L3MBTL histone methyl-lysine binding protein 1)
- LIF (LIF interleukin 6 family cytokine)
- LSM14B (LSM family member 14B)
- MAFF (MAF bZIP transcription factor F)
- MAP3K9 (mitogen-activated protein kinase kinase kinase 9)
- MNMIP1 (manchette microtubule inner protein 1)
- MYBL1 (MYB proto-oncogene like 1)
- NEDD9 (neural precursor cell expressed, developmentally down-regulated 9)
- NFKBIB (NFKB inhibitor beta)
- NPFF (neuropeptide FF-amide peptide precursor)
- NR2E3 (nuclear receptor subfamily 2 group E member 3)
- NUP188 (nucleoporin 188)
- NUP54 (nucleoporin 54)
- NUPR1 (nuclear protein 1, transcriptional regulator)
- OCM2 (oncomodulin 2)
- PAIP2B (poly(A) binding protein interacting protein 2B)
- PCDHGA10 (protocadherin gamma subfamily A, 10)
- PHLDA1 (pleckstrin homology like domain family A member 1)
- PIGN (phosphatidylinositol glycan anchor biosynthesis class N)
- PMAIP1 (phorbol-12-myristate-13-acetate-induced protein 1)
- PODNL1 (podocan like 1)
- PTPN11 (protein tyrosine phosphatase non-receptor type 11)
- RFTN1 (raftlin, lipid raft linker 1)
- RIGI (RNA sensor RIG-I)
- RNF170 (ring finger protein 170)
- RPL7 (ribosomal protein L7)
- RYR1 (ryanodine receptor 1)
- SEMA5A (semaphorin 5A)
- SLC48A1 (solute carrier family 48 member 1)
- SLC6A13 (solute carrier family 6 member 13)
- SLC7A11 (solute carrier family 7 member 11)
- SLC7A2 (solute carrier family 7 member 2)
- SMC1A (structural maintenance of chromosomes 1A)
- SPINK1 (serine peptidase inhibitor Kazal type 1)
- SRSF5 (serine and arginine rich splicing factor 5)
- STAG3L4 (STAG3 cohesin complex component like 4 (pseudogene))
- SYBU (syntabulin)
- SYNPO (synaptopodin)
- TAT (tyrosine aminotransferase)
- TDRD3 (tudor domain containing 3)
- THBS1 (thrombospondin 1)
- TLE1 (TLE family member 1, transcriptional corepressor)
- TLR2 (toll like receptor 2)
- TNFAIP3 (TNF alpha induced protein 3)
- TTC33 (tetratricopeptide repeat domain 33)
- TXNIP (thioredoxin interacting protein)
- VEGFA (vascular endothelial growth factor A)
- WDTC1 (WD and tetratricopeptide repeats 1)
- XYLB (xylulokinase)
- ZFP36L1 (ZFP36 like 1 zinc finger CCCH-type)

Decreased expression (100):
ADRA2C, AHDC1, ALKBH4, ARFGAP1, ARHGAP45, ARL15, ARSB, ATP7B, B4GALT2, BCAS1, BMP4, C21orf91, CAPN15, CDKL3, CDR2L, CHMP7, CIT, CLDN15, CLSPN, CPPED1, CPTP, CRBN, CTNNBIP1, CTSK, DCAF17,
DENND4A, DFFB, EDC4, EGLN3, ENTPD7, ENTREP3, EVPL, FAAH, FAM111A, FAM114A1, GHR, GLTP, GPATCH1, GUSBP3, HOXC13, HSPA2, INPP5E, ITPKC, LMCD1, LRRC42, LYPLA2P1, MAGEH1, MAP3K6, MAST3, MED20,
MFSD12, MISP, MMP15, MON1B, MSX1, MXD3, NAP1L2, NDUFAF7, OPA3, PARG, PDPR, PIGL, PILRB, PLA2G10, PLCG2, PLD2, POLE, POLH, PP14571, PTBP2, PTPRU, RASA2, RECQL4, RIBC2, ROM1,
S100A4, SCAI, SDF2, SETMAR, SLC4A8, SNHG3, STAG3L1, TACC3, TAF13, TESK2, THBS3, TIMM50, TM7SF3, TMEM62, TMSB15A, TPRA1, UNKL, USB1, VEGFC, WDR4, XYLT2, ZBTB39, ZBTB6, ZNF205, ZNF668
